A549 DISULFIRAM 1ΜM 24H
Homo sapiens, Enrichr library Sciplex Drug Perturbation Signatures 2025

Set type: genes differentially expressed after treatment with a drug or compound
Resource: https://jaspar.elixir.no/

Up-regulated or higher (499):
RNF168, SLC35F3, PCDHB16, NAE1, BRIP1, ENAH, SPTAN1, RPL4, TUBA1B, TMED3, PPP6R3, NIPBL, TRAPPC9, PRDX3, PIEZO1, NFIB, TSC2, OSBPL1A, CBX5, CHAF1A, PIR, MBNL1, EIF5B, KRT81, VEZT,
ACTN4, ACLY, RPLP1, BIRC6, STT3B, STAM2, NOP2, NCAPG2, MLXIP, EIF3H, PFN1, MYOF, RNASE3, NLK, ANP32A, ORC4, MAP3K13, MUC5AC, TRIO, FKBP4, LRIF1, NCAPD2, LAMC1, SLC7A11, CHCHD2,
MRPS34, ANKRD11, SNRPB, EIF5AL1, RPL15, PSMD14, PRKDC, NAT8, CCDC88A, B9D1, BSG, TANC2, SMG1, FDPS, UBTD1, C1QBP, EPB41L2, AHCY, NUP160, POLR2L, THADA, NCOR2, AREG, RAB33B, CHPT1,
CALM2, P4HA1, CALU, PRKD2, FTH1, ZNF569, WDR72, RPS5, MARCHF5, NDRG3, ZFP36L1, TMEM123, ZNF236, CMIP, ADNP, NR2C1, LGALS1, RPS21, SERGEF, MRPS27, LHFPL2, FKBP15, NPEPPS, YWHAB, AEBP2,
KIFC3, AXL, NHSL1, ESYT1, ADRM1, RHOC, PTP4A2, VCP, RBMS2, UBR4, GAPDH, JAZF1, LRRK1, ADD1, COX8A, TTC9C, ERGIC1, TUBA1C, XPO4, ACOX1, SH3PXD2B, UXT, FANCL, PFN2, PPP1R12A,
PARP6, SCAF11, STAU1, COX5B, SORCS1, PSME4, ELOVL1, AKR1B10, SMAD3, TGFBI, HSPA8, ERBIN, POLR1A, CDKAL1, SERINC3, SRP72, EIF3B, ATXN10, ZNF367, AATF, KIF5B, PTPN1, TSPAN15, SRMS, HS2ST1,
HMGA1, CNOT4, TMPO, RPL26, CEP55, MARK3, ILF3, ARHGAP32, DDX56, SEC16A, CRADD, SLC31A1, PRDX5, SCN9A, POLK, EREG, SLC25A5, PARD6B, OLFM2, KRT8, LAPTM4B, ARL6IP1, NSMAF, ABCC2, RAD21,
ACTG1, TTF1, TSEN2, ATXN2, PI4KA, SCAP, SAPCD2, MT2A, PKM, CYTH3, CCT7, MAP2K4, RC3H2, KARS1, ARPC5, PYGB, CHN1, YWHAE, KLHDC10, ATP2C1, CORO1B, ATG7, LDHB, CLIP1, CLASP2,
BCL7A, CEP128, RAPGEF1, SEC11A, FOXJ3, RPS3, ACTN1, SF3A3, POLR1B, UBE2M, EFL1, PTPRK, FLNA, UBC, SET, TMEM230, HAUS1, DCBLD2, PTPN21, WARS1, ZNF207, MLLT10, LIMD1, UBE2R2, MAP4,
CHD3, SLC12A2, PSMC5, RTN4, PARN, UBB, LRPPRC, TTI1, TXNL4A, AP2B1, FKBP1A, ALDH3A1, PIF1, RALY, WNK1, SPIRE1, KPNB1, PTCD3, AHCTF1, SMARCA2, YEATS4, RBBP7, TOP2B, FAM168A, HSPD1,
SYNJ2BP, SUMO2, HECTD1, TGFB2, CNTROB, TRAM1, CHCHD3, EIF4G3, TUBB, HNRNPR, CNST, TPM3, ARID2, RARRES1, DDX46, GOSR1, GCN1, PHB2, MACF1, NUP88, PTGES3, AHCYL2, NUP155, DCAKD, WNT7B,
CLASP1, STOX2, SMCHD1, CTBP2, LASP1, MAPK10, MAP3K20, GFUS, AKR1C3, TMSB10, HELZ, RACK1, DNMT1, EWSR1, SMC4, GPD2, NCKAP1, FRYL, ATP5F1B, UBE2O, GNG12, GPS2, RNF13, ACOD1, HSP90AA1,
WWTR1, PITPNC1, RPS15, BCLAF1, KIF4A, CCT2, DDX11, POTEF, DENND5B, BRCA1, CAPNS1, NSRP1, MPHOSPH10, BUB1, FOXK2, JAK1, RBMX, HJURP, YIF1B, ATRN, HSPH1, TRIP11, PTMA, EXO1, ASPM,
RPL12, GSK3B, PSMC4, COL5A2, ATAD2, SAMD4B, CEP290, MVP, TMCC1, MPG, DIP2B, MPRIP, KIAA0232, MOCOS, PNPT1, TRPC4AP, PLEC, HSP90AB1, MAP4K5, CADM2, CLPTM1, DCAF6, SHKBP1, WDR33, FLNB,
ECHS1, NUDC, EIF2S3, PTGES2, GNPAT, DENR, TASP1, SH3KBP1, PCCA, TMEM131, KRT18, ZC3HAV1, IRAK1, NF2, AKR1C2, KRT7, NOL10, KIF20B, LOC112694756, TUT4, RBM3, RPSA, PRRC2C, TOP2A, CALM1,
INHBB, SLC38A1, TASOR2, ROCK2, UBR5, NIPSNAP1, CENPF, UBE2D2, GPC6, RPS18, CENPE, NONO, PDE4B, SLX4IP, ZBTB38, INTS10, MRTFA, MYH10, LPIN2, LMAN2, RFX7, UBE3C, RPS2, TBC1D4, ZFR,
VPS72, EXOC5, TLE1, TXN2, CCNI, MYBBP1A, TPX2, EIF2AK4, KMT2C, RAB10, FER, RNF111, PACSIN2, XRCC5, MKI67, SEPTIN6, GNPDA1, MBTPS1, LRRFIP1, MAGI3, ENO1, UBL4A, PRKCE, DOCK1, IGF2BP1,
RRP7A, UBE2S, HUWE1, NAP1L4, KMT2E, KMT2A, CD81, RPL37A, ASXL2, TM7SF3, ARL4C, SYNE1, NRCAM, KPNA2, H1-4, STK32B, VCF1, KIF2A, RPS6KC1, MAP1B, SRSF4, FASN, MAST2, AK3, LIN28B,
TSPAN4, HSP90B1, ATP2A2, PPP3CA, HADHA, BTN3A3, DYNC1LI2, SPTBN1, BICD1, RAN, ARHGAP35, HS1BP3, CAPN7, TPI1, KIF14, TPR, PRR11, CNKSR3, GEN1, TNS3, GOLPH3L, NRIP1, TRIM66, CCT5, CLTC,
CKAP4, MIA2, HFE, GPATCH2, RBX1, ARF1, ARB2A, PPP2R5C, VIM, LOXL2, USP37, ZMYND11, TEAD1, WDR35, TLN1, LSM12, APLP2, NSD2, THEM4, FADS2, DIAPH1, NFATC3, TKT, TBC1D5

Down-regulated or lower (500):
ATP1B3, MUC5B, NEDD4, ZNF346, CD99L2, SSH1, DNAJC7, RERE, XIAP, STRN3, WWOX, CNNM2, SLC39A11, TNPO1, SLC38A2, MAPK6, RPL13A, AUTS2, VASP, SVIL, TM4SF1, DENND4C, ZNF609, KLHL5, FILIP1,
NCOA7, TGFBR1, AKT3, STAU2, EGLN1, THRB, PBX1, ABCC1, LGR4, ZNF146, BAIAP2L1, UBTD2, IRS2, ABTB3, IFT140, SIPA1L1, CYP4F3, SHLD1, VMP1, COG5, RIC8B, NEO1, SPG11, TLN2, VSIG10,
PTPN12, CCDC34, TNRC18, LSM14A, RHPN2, WAC, ARHGAP21, CNTNAP3B, TFCP2, NCKAP5, LDLRAD3, ECT2, LAMA5, SSH2, SMOX, ATXN3, RBM23, HSD17B14, CCDC91, RALGAPA1, RBM39, CAPZA2, AHI1, JMJD1C, ITGAV,
TRA2B, SPAG9, STAT3, GPRC5A, IGSF1, SDCCAG8, WWP1, FOXK1, EIF2B3, SH3D19, TPM4, MYO5C, CLIC4, FHIT, CNTNAP3, GGNBP2, ETNK1, IQGAP2, CMTM8, FOSL1, CBFA2T2, RAB5A, BPTF, FAM177A1, REPS1,
TRAF3, RSF1, ARHGAP12, LMTK2, GNAQ, TNRC6B, QKI, RABAC1, PHLPP1, RPS11, DCAF7, THSD4, KLF5, SYNE2, ATP1B1, TBL1XR1, RB1CC1, ERMP1, ICE1, ENOSF1, DIS3L, DNAJC1, NUP107, PDE3A, CMTM4,
EZR, ARHGAP26, AGR2, UBR1, CYP24A1, LPAR1, NBEA, GTF3C2, EVA1C, ROBO1, SYT1, SERINC5, TMEM192, NSMCE2, PECR, ZC3HC1, UNC13B, ESYT2, OSBPL10, AKR1C1, ABCC4, HECTD4, GLIS3, MZT2A, C5,
SMAD5, ERC1, CREM, PPM1B, ZBTB20, LYPLA1, PLEKHA6, HIP1, TNFSF15, IKBIP, R3HDM1, ICE2, SUPT3H, PLPP1, RICTOR, LRIG1, PAQR5, EPS8, ZFHX3, PIKFYVE, ARL15, ARHGAP44, PDK4, NASP, SETD5,
CACNA2D1, PTGR1, LRP10, LIMS1, CPEB4, SNTB2, MTUS1, CERS6, SND1, RILPL1, MAGT1, ANXA4, NPLOC4, CSTPP1, CRY1, ATP9A, NR6A1, SAFB2, HSPA9, KANK1, SRBD1, TMEM245, MYCBP2, GCLC, SEC31A,
UBAP2, RPL23, ST6GAL2, PDIA5, GULP1, PATJ, ATRX, USP3, ABL2, ZMYM4, FBXW8, NBEAL1, VPS54, ARFGEF2, RIN2, LARS2, USP45, ZNF438, SLC25A21, PCGF6, PER2, SREBF1, ACAD10, GRAMD1A, PTGS2,
NFATC2IP, SLC20A2, MUSK, NPC1, FLVCR1, HERC4, BRD4, USP11, SPATA6L, STIM1, PHC3, NAMPT, CP, ABCC3, AFF1, SRC, PIK3CB, PTPRG, IREB2, COBL, CYBA, CLU, BCL3, FAM222B, CXXC1,
ERRFI1, CNTN1, KLF3, ATP2B1, CCP110, ZBTB1, SLC22A3, FGL1, NR4A1, COL18A1, B4GALT1, TXNRD1, PDE4D, ARHGAP17, TBC1D12, VPS13A, PRKRIP1, FAM3C, FAF1, NRP1, CSPP1, POC1B, OSGIN2, SLC23A1, EXOC6,
SLC1A5, RAPH1, ANK3, BABAM2, ENSA, TMBIM6, FAM168B, AMBRA1, OLA1, HNRNPLL, LRMDA, KLHL8, CPT1A, VCAN, OPHN1, TMEM120B, AGFG1, ATE1, CTPS2, SMG5, FCGBP, TLE5, CYSTM1, TMED10, TESC,
PRKCSH, MBOAT7, DOCK4, HM13, ARID4B, SNX27, MORF4L1, NR5A2, PXDN, MYADM, DNAJC11, PDE10A, GNAI1, TMPRSS4, DNM1, RBFOX3, PPFIA1, CRK, BCL2L1, OCIAD1, PHF21A, ELF2, CBR4, CAMK1D, ERC2,
TRAPPC8, CLINT1, PPP2R3C, LRBA, CALR, KATNBL1, GMDS, PON2, UBE2H, LARP1B, RAP1GAP2, TACC2, KHDC4, FBXL20, PHF12, BICC1, PCED1B, RAD18, FAM107B, GNPTAB, FMNL2, UNKL, UNC13A, PMEPA1, ZZEF1,
SSR1, ITCH, FAM135A, CFH, PAFAH1B1, COL4A5, FNDC3B, DSTN, TJP1, ATXN1, TNFRSF10B, CAMKMT, ZMYM2, DENND1A, IGFBP3, FAT1, GPATCH8, NINL, ARIH1, EXOC6B, TFPI, CACUL1, CTSD, USP8, KMT5B,
FOXP1, DIAPH2, GRAMD1B, LINGO2, ARHGEF3, PSEN1, TCP11L1, SLTM, ALDH1A1, ITGB4, MAML3, GPCPD1, ZFAND3, ANKRD44, BOD1L1, ABI1, BCAS3, VPS13C, RNF213, KSR1, NAP1L1, LRP1B, RHOBTB1, SPIDR, TMEM117,
LRRK2, SHANK2, ERCC6L2, PDLIM5, SEPTIN9, DYNC1H1, KIF13B, FBXL17, SLC38A9, N4BP2L2, NFE2L2, RAB7A, TTC28, TAB2, DNAJC22, FRMD3, FGFR1, ACBD6, GNE, MPZL1, CTSL, SINHCAF, TCF12, TM4SF4, CCNY,
KATNIP, PSD3, INPP4B, CUL1, JUP, NFAT5, ARHGAP18, CUX1, ARHGEF28, GPBP1, NR1D2, GPRIN3, BMPR2, LCLAT1, CLIP2, VDAC2, TTC17, CA12, BMPR1A, CGGBP1, EHBP1, ZNF644, MGA, TP63, HNRNPUL1,
ATP6V0A1, ASH1L, KPNA4, TRA2A, DGLUCY, RAP1B, CNNM1, PLA2G4A, SERPINE1, CEACAM6, ATP13A3, MYO1D, CMSS1, SGMS1, AOPEP, EML4, CST1, FYCO1, CSGALNACT1, RNASE1, PSMD11, GLB1, PARD3, PM20D1, CLTA,
RPH3AL, AGAP1, SQSTM1, MAP7, LPGAT1, PAPPA, CACNA1D, CARM1, IL6ST, HIF1A, LUC7L3, PIAS1, ECH1, PDXK, MYO1E, PTPRJ, SRPK1, EIF2AK1, SPPL2A, GRK5, SLPI, TET3, PLS3, XPO1, PARP4
